# CPC004 HCC515 24H-fipronil-10.0

Organism: Homo sapiens
Source: Enrichr library LINCS L1000 Chem Pert
Set type: genes differentially expressed after treatment with a drug or compound
Resource: https://clue.io/

Up-regulated or higher (156):
PSMF1, SYT11, ZWINT, P2RY13, HIC2, RFPL2, GJB3, TANC2, NPRL3, TAPBPL, ZWILCH, GRK6, ALG12, ATXN2L, ITPR1, ING1, PPFIBP2, POU4F2, QPCTL, ARHGEF3, HUNK, KLHL9, PLXNA1, ALOX5AP, CD163,
SLC3A2, MIS18A, SOS2, GMFB, MYCBP2, HUS1, HSPA13, ALDH1L1, CNOT8, FOXM1, GNAI1, NPEPL1, TRPM3, SNX11, INTS9, NQO2, HLF, PGGT1B, INO80B, KCNK5, PNP, LOC100508797, LGALS8, PSORS1C2, LSM14A,
ARG1, MAP2K2, TCP11L1, HNRNPH2, IL22RA1, RREB1, ORC1, INF2, EI24, PRPF18, ACAA2, ITGB1BP1, LOC644450, ID4, TXNRD1, IPO7, C2CD5, VIPAS39, ARSD, RB1, NCR1, LOC100287387, ANXA2P2, ACOX1, UCP3,
HAVCR1, FERMT2, NBR1, RPL18, TGFB3, TBC1D1, XK, IKZF1, MVB12B, MOG, RFX1, UBR7, CLEC16A, NRP2, DYNC1LI2, ABHD6, PGAM1, IGF1R, PRKX, NPBWR2, KRT5, ANXA2P1, MAN2B1, HTR5A, OGFRL1,
MAPK1IP1L, SERPINB13, BRD3OS, PPP1R14B, WASHC3, TCF12, EID1, OGT, H2BC4, IFI44L, ITGA2B, MARS1, SFRP1, ITGA2, DTNA, NCR3, FBXO11, OSBPL7, RAD50, IGFALS, KBTBD2, CPSF4, CXCR4, CTNNAL1, APOF,
HYAL4, ZKSCAN4, PCBD1, IDUA, KCNQ2, NEU2, CDC14B, ATP6V0E1, POLR2I, CAST, MEIS3P1, PHC1, NSDHL, MPP3, APMAP, FAM234B, PMP22, IPO9, ACTL7A, PKLR, ITGA4, TCTN1, YME1L1, GGCX, MTMR7,
DNMT1, HSPG2, EDA2R, PRNP, DBI, CCND2

Down-regulated or lower (65):
- ADAMTS2 (ADAM metallopeptidase with thrombospondin type 1 motif 2)
- ADCY2 (adenylate cyclase 2)
- ADH7 (alcohol dehydrogenase 7 (class IV), mu or sigma polypeptide)
- ADM (adrenomedullin)
- AKAP9 (A-kinase anchoring protein 9)
- AP1M2 (adaptor related protein complex 1 subunit mu 2)
- ASIC3 (acid sensing ion channel subunit 3)
- ATP2C1 (ATPase secretory pathway Ca2+ transporting 1)
- BABAM2 (BRISC and BRCA1 A complex member 2)
- BECN1 (beclin 1)
- BFAR (bifunctional apoptosis regulator)
- BLNK (B cell linker)
- CA14 (carbonic anhydrase 14)
- CACNB1 (calcium voltage-gated channel auxiliary subunit beta 1)
- CBFA2T2 (CBFA2/RUNX1 partner transcriptional co-repressor 2)
- CBLB (Cbl proto-oncogene B)
- CCDC81 (coiled-coil domain containing 81)
- CEP83 (centrosomal protein 83)
- CHRNG (cholinergic receptor nicotinic gamma subunit)
- CIB2 (calcium and integrin binding family member 2)
- COL8A1 (collagen type VIII alpha 1 chain)
- CPNE6 (copine 6)
- CYP2A6 (cytochrome P450 family 2 subfamily A member 6)
- DAXX (death domain associated protein)
- DEXI (Dexi homolog)
- DHRS12 (dehydrogenase/reductase 12)
- DHRS2 (dehydrogenase/reductase 2)
- DNAAF2 (dynein axonemal assembly factor 2)
- DNAJC4 (DnaJ heat shock protein family (Hsp40) member C4)
- DPYD (dihydropyrimidine dehydrogenase)
- DRAP1 (DR1 associated protein 1)
- DRD1 (dopamine receptor D1)
- DSCR4 (Down syndrome critical region 4)
- EFNB1 (ephrin B1)
- EHD1 (EH domain containing 1)
- EPHA7 (EPH receptor A7)
- ESRP2 (epithelial splicing regulatory protein 2)
- EVX1 (even-skipped homeobox 1)
- FLOT1 (flotillin 1)
- GHITM (growth hormone inducible transmembrane protein)
- GINS1 (GINS complex subunit 1)
- GNG11 (G protein subunit gamma 11)
- GOLGB1 (golgin B1)
- GSDME (gasdermin E)
- H1-1 (H1.1 linker histone, cluster member)
- HHEX (hematopoietically expressed homeobox)
- HIKESHI (heat shock protein nuclear import factor hikeshi)
- IDH2 (isocitrate dehydrogenase (NADP(+)) 2)
- IGFBP2 (insulin like growth factor binding protein 2)
- IGL (immunoglobulin lambda locus)
- MYDGF (myeloid derived growth factor)
- PPP1R17 (protein phosphatase 1 regulatory subunit 17)
- PRB1 (proline rich protein BstNI subfamily 1)
- PSMC6 (proteasome 26S subunit, ATPase 6)
- PTGS1 (prostaglandin-endoperoxide synthase 1)
- PUM2 (pumilio RNA binding family member 2)
- PVRIG (PVR related immunoglobulin domain containing)
- SIRT5 (sirtuin 5)
- SPR (sepiapterin reductase)
- TNFRSF4 (TNF receptor superfamily member 4)
- ZNF783 (zinc finger protein 783)
- ZNF79 (zinc finger protein 79)
- ZNF91 (zinc finger protein 91)
- ZNHIT2 (zinc finger HIT-type containing 2)
- ZNHIT6 (zinc finger HIT-type containing 6)
